# BE-42-IC00_10uM

Organism: Homo sapiens
Source: Harmonizome dataset NIBR DRUG-seq U2OS MoA Box Gene Expression Profiles
Set type: drug perturbation
Association: gene-drug perturbation associations by differential expression of gene following drug perturbation
Measurement: gene expression by RNA-seq

Dose=10uM, Zygosporin A, actin polymerization targeting ACTA1 (Novartis, 6419417)

Increased expression (376):
TAGLN, ACTG1, MYL9, MT2A, ACTG2, CRYAB, KRT17, S100A6, ID3, SQSTM1, CHI3L1, ZYX, PDLIM4, TCIM, HLA-B, TIMP1, GDF15, CCL3, TGFB1I1, HRNR, ACTA2, ITM2C, GBP2, CTSB, FLNA,
FTH1, VGF, PHLDA2, HSPB1, ARPC1B, GLRX, TMEM158, SOD2, FN1, ERRFI1, CSRP1, TRAF1, MAGED2, ESM1, SIGLEC15, IL24, SPNS1, SDC4, ATP6V0B, TMSB10, PCSK7, PHC2, A2M, RPL19, CCL4L2,
TPM2, IL18, SPOCD1, CDPF1, NDRG1, MT1E, ACTN4, TPM4, NOP53, CEBPB, GSN, LSAMP, TOX4, LRRC8A, C6orf58, WDR1, ITGA2, PLAU, CST3, DUSP12, KRT75, MYH9, MYL12A, CCL4, NOP10,
ILK, HTR3A, LYPLA2, IGFBP7, RPL37, TIMP3, GLIPR1, NFKBIA, PPP1R18, CD63, PDLIM5, MYL6, NNMT, CLU, POTEF, CMTM3, CCL3L1, HPCAL1, DSTN, OPTN, CORO2B, BIK, MMP9, VAT1, OLAH,
ROBO4, ITPA, ANTXR2, AVPI1, OSBP2, SOX9, CSF2, KLF6, RELB, PPFIBP1, ID1, LRP10, FBLIM1, ISG15, CXCL8, LIMD2, PLEKHO1, MGAT4B, SMIM29, CAP1, RNASEH2A, ATP6V0E1, RAB13, RPS2, ACTN1,
SGK1, IL4I1, SUGCT, CTTN, SMOC1, COX6B1, CTHRC1, HS1BP3, TRMT112, GALE, CNN2, ARPC2, IER3, BEST1, TTC9B, SYNJ2, RPLP2, CORO1B, HLA-A, GBP1, DUSP5, LAMA1, CYP1A1, SH3BGRL3, UBA52,
GOLGA7B, ETV4, BIRC3, HLA-C, RHOC, MPG, MVP, PPP1R15A, TPCN1, GRN, PTGES3L, TRIM47, TIMP2, TNFRSF10B, CARD19, DLGAP4, GSTO1, TPST1, KRT15, CACNA2D4, DUSP3, LMNA, IL32, FAM177B, COL6A1,
BCL3, CASP4, SH3RF2, TRIB1, CYGB, CD276, CSNK1E, SMPD1, RAC2, CALB2, ERCC1, ARID5A, CCL20, MMP3, RGS14, ARPC4-TTLL3, RNASE7, PSMB8, IGFBP5, KIFC3, ARPC5, HEBP2, IL1A, FOXD1, IFITM3,
PDLIM7, MT1X, BCL2L1, SLC20A1, SAMD4A, IL6, IDH3G, SERF2, ACTR3, RPL38, BLOC1S1, GRAMD1B, ACP7, MAFF, NFKBIZ, RNASEK, ISG20, CLIC1, NFKB2, BTG1, RPL31, TM4SF19, FMNL1, EPAS1, PFDN2,
SLC67A1, UBALD2, CYSTM1, ORAI3, ZC3H12A, CTSA, S100A11, SPHK1, PSMD12, SESN2, FGF5, POTEJ, TRIML2, TAF10, YPEL3, CFLAR, TNFAIP3, EIF3D, RND3, UBC, FTL, RACK1, C3orf52, CD59, DCDC2C,
AMDHD2, DAPK3, DCBLD2, NEURL3, PLIN2, SAMD4B, MRNIP, TNNC1, RNPEPL1, ACD, MMP10, LTBR, RGL2, ANKRD1, BLVRB, CORO7-PAM16, GMNN, PHLDA1, MT1H, IKBKE, STX1A, ZNF524, MXD4, MCL1, POU2F2,
PLK3, CREB5, STAT6, BAG6, ARHGDIB, SAA2, FOXC1, SSR4, KRT81, SERINC2, PPIB, NUPR1, LPP, SIGIRR, HEXA, NFKBIE, HSF1, MICAL2, RPL29, TMC6, SCG5, ARHGAP22, BCAR3, DNMBP, RAB31,
EMP1, LRRFIP1, C5orf46, NR4A2, SPRY2, ANXA6, MIMS2, COL8A1, VASP, NLRP3, PTMS, ARHGAP1, MYLK, FOSL1, CTSD, ESRRA, OAF, FKBP1A, HSPB2, IL1RAPL1, ULK3, RPL28, OST4, IER2, TSPO,
AEN, RAB23, MOB3A, INSL4, ARHGEF3, FZD9, KIF21B, COX5B, EXTL3, FKBP2, PAPPA, CDC42EP1, BCR, GAPDH, IFIT3, OCIAD2, NIBAN2, IL11, ASB1, TMBIM6, MYADM, HDAC5, MGST3, TOR4A, SPRED3,
CAPN12, XDH, MCRIP1, ARRDC2, GNPDA1, UBALD1, ENG, ITPRIP, HIGD2A, PPP1R3B, AMPD2, TRIM8, WWTR1, TFPT, SMAGP, ERGIC3, ABTB1, CAMK2N1, LPXN, CSNK1D, LIN37, CIB1, RHPN1, PKIB, ZFP36,
ITGA3

Decreased expression (431):
CLPTM1L PCLO AP1M2 RRM2 HAPLN1 DHRS2 JPT1 SCD EDN2 PDLIM1 LOXL4 MELK CPA4 ZNF404 KRT80 HMGB2 ACKR3 BMP4 DNAJC9 BIRC5 DTYMK STMN1 REXO2 TMEM45A CDKN3
CENPM POLA2 TNNI3 MCM3 ANXA8L1 CDC6 CDCA5 ERG28 MAB21L4 MAGED1 CDC45 WNT11 PCLAF CCDC80 SOAT2 MOB3B CXCL14 MTHFD2 SDC2 KIF2C TUBB AXL CYB5A ANXA2 COL1A1
ANO2 TK1 LMCD1 FEN1 SH3D19 TUBB4B SLC12A7 HNRNPD TUFT1 MN1 BUB1B FOXS1 CDCA3 CDCA8 PGP AURKA TOP2A TUBA1B MCM7 PARP2 CSE1L CENPF HJURP TACC3 VLDLR
GADD45B HMX2 SIVA1 PGRMC2 SKA3 GINS2 SOCS1 HRCT1 SUMO2 ZXDB GLS2 PLAC8 SNX5 DSN1 TMEM37 PMEPA1 TMEM97 SNAPC1 TMPO TEDC2 HES6 MCM6 PDXK DLGAP5 KRT33B
PFN2 HDGF APOLD1 DNMT1 GSTM4 KIF20A MISP CDC20 CCT7 DHCR7 HMGB1 FKBP9 SSC4D RMI2 DYSF PLK2 CCDC85C CEP55 CDH2 COL16A1 NDC1 TICRR GFM2 CCNE1 TNNT2
INCENP POMZP3 FOXP1 THY1 KNSTRN DAAM2 SRSF2 TGFB2 HTR1D LRRN1 FOXO6 FBXO5 PLEKHG3 HACD3 RANBP1 KIF23 FZD2 ATP5MC1 ACSL3 SLBP POC1A PFDN1 PSPH FANCA ARHGEF39
KIF4A CDC25A IDI1 KCNJ3 TFDP1 RAN SACK1D EIF2S2 NSD2 FSTL1 TRIP13 VSTM1 TUBG1 NUCKS1 PGRMC1 SLC7A5 GLO1 SNRNP25 MCM5 DONSON KTN1 FDFT1 CTSL CENPO TCP11L1
TENM3 SRSF3 CYTH3 GPC1 ANXA10 PDLIM2 CDT1 ACYP1 TMEM106C UBE2C ASF1B STAC CALM2 ANLN FDPS PSMC3 ZWINT RRM1 EBPL GLI2 TGM1 FASN ASPHD2 DAG1 AUNIP
ZNF503 OIP5 HNRNPAB MTHFD1 SUV39H1 NCAPD3 PPP1CC C4orf46 CKLF NDUFAB1 XRCC6 GPX8 XPO1 STK39 RHNO1 TUBB2B ORC6 TMEM200C MYL2 WDR76 TPX2 CCNB2 NCAPH2 KRT10 TRIM6-TRIM34
GINS4 MUSK SDF2L1 PIF1 TPI1 RAP2B ESCO2 WDR62 PSRC1 FTSJ1 CENPN DNAJC8 NFIA ELFN2 TXNDC5 DTL POLR3K CHAF1B CCDC34 ATMIN BUB1 ERBIN RNASE3 TMCC1 DEK
SNRPA POP7 KIF11 DEF8 POLR1B MPP7 JADE1 NAP1L1 SHOC1 DYNLL1 EXOSC8 AJUBA PTGES3 BCL9L CYCS SKA1 DHCR24 CBX2 ATPAF1 VOPP1 TCF19 PRADC1 NMT2 SHISA9 PIMREG
AMPH LRRC20 PSAT1 PTCD3 UBE2T CRABP2 ILF2 MAD2L1 GTPBP3 AURKB SGCB UGP2 SPDL1 KPNA2 MSMO1 BEX2 MPHOSPH9 USP1 PXMP2 KDM1A TINAGL1 SLC22A5 TIAL1 TSEN15 USP39
MYBL2 EPB41L3 NDC80 WFS1 SMG9 GNAI1 CLSPN ADAMTS15 GPT2 PKMYT1 GALNT17 WNT5A ITGAE UNG CAV1 MVD SVIP RAD54L LBR SERPINE1 S1PR3 NPPB PPM1D RAB11FIP1 CKS1B
HYLS1 YWHAQ C1orf21 AMIGO2 SYT17 NDUFAF8 NXT1 ARL6IP1 E2F1 FANCI ARL3 SMAD6 C1orf198 CDKN2C SLC25A21 STIL NCAPD2 RTCB HAUS8 PPP1R13L AFG3L2 CDK1 ARHGEF26 DDIT4 CNOT1
BOD1 RPS12 POLR2D MRPL14 GDE1 SLC40A1 CCNA2 SUN3 GINS1 RAB33B JTB BIRC7 ALPP SLC25A15 XRCC3 CMSS1 TYMS CDCA2 MXD3 ZCCHC17 NEURL1B SAMD11 ABCA13 ERCC6L TUBA3C
COTL1 LACTB RHOBTB3 DEPDC1B MKI67 PDSS1 CBX1 SMC4 ZSCAN29 ANP32E PRPF19 TFCP2 CEP85 LGI2 VKORC1L1 SKA2 S100A10 HMGN1 SAC3D1 LCTL HNRNPC LAPTM4B IDH3B VANGL1 ZNF185
RTKN2 RFX2 SETMAR MVK DIS3L TRIM58 RAB26 RHOU SFMBT1 SHCBP1 MPZL1 SRSF10 TNS3 IGSF9 MTOR SH3BP5 NUP62 CYTL1 MTHFD2L CDCA7 CIRBP CS COASY CEP78 EZR
COA4 NCAM1 NCAPG2 IRF2BP1 SPTB CHAC2

Link: https://pubchem.ncbi.nlm.nih.gov/compound/6419417
